cephaeline-5612
Homo sapiens, Harmonizome dataset CMAP Signatures of Differentially Expressed Genes for Small Molecules

Set type: small molecule perturbation
Association: gene-small molecule associations by differential expression of gene following small molecule perturbation
Measurement: gene expression by microarray

Increased expression (99):
- ADM (adrenomedullin)
- ADPRM (ADP-ribose/CDP-alcohol diphosphatase, manganese dependent)
- ATF3 (activating transcription factor 3)
- BCL3 (BCL3 transcription coactivator)
- BIRC3 (baculoviral IAP repeat containing 3)
- C2CD2L (C2CD2 like)
- CCL2 (C-C motif chemokine ligand 2)
- CCN2 (cellular communication network factor 2)
- CCNL1 (cyclin L1)
- CD83 (CD83 molecule)
- CDKN2AIP (CDKN2A interacting protein)
- CROCCP2 (CROCC pseudogene 2)
- CSF1 (colony stimulating factor 1)
- CYP1A1 (cytochrome P450 family 1 subfamily A member 1)
- CYP1B1 (cytochrome P450 family 1 subfamily B member 1)
- DHRS2 (dehydrogenase/reductase 2)
- DLX2 (distal-less homeobox 2)
- DPY19L2P2 (DPY19L2 pseudogene 2)
- DUSP1 (dual specificity phosphatase 1)
- DUSP6 (dual specificity phosphatase 6)
- EFNA1 (ephrin A1)
- EGR1 (early growth response 1)
- ENO3 (enolase 3)
- EPHA2 (EPH receptor A2)
- FOS (Fos proto-oncogene, AP-1 transcription factor subunit)
- FSTL3 (follistatin like 3)
- GADD45B (growth arrest and DNA damage inducible beta)
- GADD45G (growth arrest and DNA damage inducible gamma)
- H1-3 (H1.3 linker histone, cluster member)
- H2AC6 (H2A clustered histone 6)
- H2AJ (H2A.J histone)
- H2BC17 (H2B clustered histone 17)
- H3C2 (H3 clustered histone 2)
- H4C3 (H4 clustered histone 3)
- H4C8 (H4 clustered histone 8)
- HES1 (hes family bHLH transcription factor 1)
- HIVEP2 (HIVEP zinc finger 2)
- ICAM1 (intercellular adhesion molecule 1)
- ICOSLG (inducible T cell costimulator ligand)
- ID1 (inhibitor of DNA binding 1)
- ID2 (inhibitor of DNA binding 2)
- ID3 (inhibitor of DNA binding 3)
- ID4 (inhibitor of DNA binding 4)
- IER2 (immediate early response 2)
- IKBKE (inhibitor of nuclear factor kappa B kinase subunit epsilon)
- IL32 (interleukin 32)
- IL6 (interleukin 6)
- IRF1 (interferon regulatory factor 1)
- ITGAM (integrin subunit alpha M)
- JUN (Jun proto-oncogene, AP-1 transcription factor subunit)
- JUNB (JunB proto-oncogene, AP-1 transcription factor subunit)
- KDM6B (lysine demethylase 6B)
- KHDRBS1 (KH RNA binding domain containing, signal transduction associated 1)
- KLF10 (KLF transcription factor 10)
- KLF6 (KLF transcription factor 6)
- LRP5L (LDL receptor related protein 5 like (pseudogene))
- LTB (lymphotoxin beta)
- MAFF (MAF bZIP transcription factor F)
- NEDD9 (neural precursor cell expressed, developmentally down-regulated 9)
- NFKB2 (nuclear factor kappa B subunit 2)
- NFKBIA (NFKB inhibitor alpha)
- NFKBIE (NFKB inhibitor epsilon)
- NKX3-1 (NK3 homeobox 1)
- NR4A3 (nuclear receptor subfamily 4 group A member 3)
- OR2B6 (olfactory receptor family 2 subfamily B member 6)
- PER1 (period circadian regulator 1)
- PLA2G4C (phospholipase A2 group IVC)
- PLAU (plasminogen activator, urokinase)
- PPP1R15A (protein phosphatase 1 regulatory subunit 15A)
- PPP4R3A (protein phosphatase 4 regulatory subunit 3A)
- PSMB9 (proteasome 20S subunit beta 9)
- PSPC1 (paraspeckle component 1)
- RAD52 (RAD52 DNA repair protein)
- RELB (RELB proto-oncogene, NF-kB subunit)
- RND1 (Rho family GTPase 1)
- SERTAD3 (SERTA domain containing 3)
- SIRT4 (sirtuin 4)
- SLC16A6 (solute carrier family 16 member 6)
- SLC22A4 (solute carrier family 22 member 4)
- SLC9A8 (solute carrier family 9 member A8)
- SOCS2 (suppressor of cytokine signaling 2)
- SPRY4 (sprouty RTK signaling antagonist 4)
- SRCAP (Snf2 related CREBBP activator protein)
- ST3GAL5 (ST3 beta-galactoside alpha-2,3-sialyltransferase 5)
- ST7L (suppression of tumorigenicity 7 like)
- TAP1 (transporter 1, ATP binding cassette subfamily B member)
- TIPARP (TCDD inducible poly(ADP-ribose) polymerase)
- TNF (tumor necrosis factor)
- TNFAIP2 (TNF alpha induced protein 2)
- TNFAIP3 (TNF alpha induced protein 3)
- TPRA1 (transmembrane protein adipocyte associated 1)
- TXNIP (thioredoxin interacting protein)
- VIPR1 (vasoactive intestinal peptide receptor 1)
- ZNF16 (zinc finger protein 16)
- ZNF34 (zinc finger protein 34)
- ZNF408 (zinc finger protein 408)
- ZNF419 (zinc finger protein 419)
- ZNF442 (zinc finger protein 442)
- ZNF764 (zinc finger protein 764)

Decreased expression (97):
- ABCD3 (ATP binding cassette subfamily D member 3)
- ADGRA3 (adhesion G protein-coupled receptor A3)
- AGPAT5 (1-acylglycerol-3-phosphate O-acyltransferase 5)
- AKR1C3 (aldo-keto reductase family 1 member C3)
- AMIGO2 (adhesion molecule with Ig like domain 2)
- ARB2A (ARB2 cotranscriptional regulator A)
- ASAP1-IT1 (ASAP1 intronic transcript 1)
- ATG16L1 (autophagy related 16 like 1)
- BTF3P11 (basic transcription factor 3 pseudogene 11)
- CBX6 (chromobox 6)
- CCDC134 (coiled-coil domain containing 134)
- CCNE1 (cyclin E1)
- CCNE2 (cyclin E2)
- CCNG1 (cyclin G1)
- CD302 (CD302 molecule)
- CFD (complement factor D)
- CGREF1 (cell growth regulator with EF-hand domain 1)
- CPNE7 (copine 7)
- CRLF1 (cytokine receptor like factor 1)
- CROT (carnitine O-octanoyltransferase)
- CSTA (cystatin A)
- CTSC (cathepsin C)
- DKK1 (dickkopf Wnt signaling pathway inhibitor 1)
- DNAJA1 (DnaJ heat shock protein family (Hsp40) member A1)
- EGLN3 (egl-9 family hypoxia inducible factor 3)
- EGR3 (early growth response 3)
- ERN2 (endoplasmic reticulum to nucleus signaling 2)
- FAM114A1 (family with sequence similarity 114 member A1)
- FAM20B (FAM20B glycosaminoglycan xylosylkinase)
- FAM3C (FAM3 metabolism regulating signaling molecule C)
- FBXO22 (F-box protein 22)
- FRMD1 (FERM domain containing 1)
- GFI1 (growth factor independent 1 transcriptional repressor)
- GPD2 (glycerol-3-phosphate dehydrogenase 2)
- GPR27 (G protein-coupled receptor 27)
- GRPR (gastrin releasing peptide receptor)
- HPN (hepsin)
- HSPA8 (heat shock protein family A (Hsp70) member 8)
- INSIG1 (insulin induced gene 1)
- ITGA2 (integrin subunit alpha 2)
- KBTBD11 (kelch repeat and BTB domain containing 11)
- KCNJ3 (potassium inwardly rectifying channel subfamily J member 3)
- LBR (lamin B receptor)
- MAT2A (methionine adenosyltransferase 2A)
- MBNL3 (muscleblind like splicing regulator 3)
- MCM3AP-AS1 (MCM3AP antisense RNA 1)
- MEGF9 (multiple EGF like domains 9)
- MRPL41 (mitochondrial ribosomal protein L41)
- MUC3A (mucin 3A, cell surface associated)
- NCS1 (neuronal calcium sensor 1)
- NETO2 (neuropilin and tolloid like 2)
- NMU (neuromedin U)
- OPN3 (opsin 3)
- PADI1 (peptidyl arginine deiminase 1)
- PCOLCE2 (procollagen C-endopeptidase enhancer 2)
- PDZD8 (PDZ domain containing 8)
- PHC3 (polyhomeotic homolog 3)
- PIGQ (phosphatidylinositol glycan anchor biosynthesis class Q)
- PIM2 (Pim-2 proto-oncogene, serine/threonine kinase)
- PMP22 (peripheral myelin protein 22)
- POM121L2 (POM121 transmembrane nucleoporin like 2)
- PRKX (protein kinase cAMP-dependent X-linked catalytic subunit)
- PRRG4 (proline rich and Gla domain 4)
- QSER1 (glutamine and serine rich 1)
- RAB3D (RAB3D, member RAS oncogene family)
- RAB3IL1 (RAB3A interacting protein like 1)
- RASSF8 (Ras association domain family member 8)
- RFXAP (regulatory factor X associated protein)
- RHPN1-AS1 (RHPN1 antisense RNA 1)
- SACS (sacsin molecular chaperone)
- SERINC5 (serine incorporator 5)
- SKP2 (S-phase kinase associated protein 2)
- SLC38A1 (solute carrier family 38 member 1)
- SLC38A2 (solute carrier family 38 member 2)
- SLC3A1 (solute carrier family 3 member 1)
- SLC46A3 (solute carrier family 46 member 3)
- SLC6A14 (solute carrier family 6 member 14)
- SLC9A2 (solute carrier family 9 member A2)
- SND1-IT1 (SND1 intronic transcript 1)
- SNHG3 (small nucleolar RNA host gene 3)
- SNORA21 (small nucleolar RNA, H/ACA box 21)
- SPSB1 (splA/ryanodine receptor domain and SOCS box containing 1)
- SRD5A3 (steroid 5 alpha-reductase 3)
- STAM (signal transducing adaptor molecule)
- SYNC (syncoilin, intermediate filament protein)
- TGFBR1 (transforming growth factor beta receptor 1)
- TRIB2 (tribbles pseudokinase 2)
- UBL3 (ubiquitin like 3)
- UNKL (unk like zinc finger)
- VASH1 (vasohibin 1)
- VASH2 (vasohibin 2)
- YIPF4 (Yip1 domain family member 4)
- ZBTB44 (zinc finger and BTB domain containing 44)
- ZMAT3 (zinc finger matrin-type 3)
- ZNF286A (zinc finger protein 286A)
- ZNF428 (zinc finger protein 428)
- ZNF516 (zinc finger protein 516)
